Organism: Homo sapiens
Source: CM4AI KOLF21J CRISPRi Gene Perturbation Atlas, Harmonizome

Up-regulated genes (283):
ZNHIT6, SF3B1, ACAN, JAKMIP3, F2RL2, CHRDL2, WAS, C1orf87, MPIG6B, HTD2, DRD5, SH2D7, PCDHB14, KIFC1, GJA9, FAM177B, PKN2, FAM9B, HEY2, NGB, KLRK1, DSC1, NNMT, DPF1, PAX5,
OTOL1, AMN, ANGPT2, SAT2, WASF2, POU3F2, ALLC, PATE2, BSX, B4GALNT1, MYCN, FRMD8, OR2T8, LCN10, AKAP1, AMER3, TRIM36, ECM1, SERPINA5, PLPPR2, CLNK, MSX1, C10orf67, MTMR11, LOC124901449,
CDC40, GFRA3, VPS13D, SPDEF, C8orf48, FBLN5, MTMR6, AIF1L, SCT, VTI1A, PTP4A1, DEPP1, RSPH10B2, PCP2, PITX2, SLCO1A2, THRSP, CXCL2, ASB4, MEIOSIN, POPDC2, ACOX2, C19orf38, MAPK8IP2, CRYAA,
CHRNA10, FCMR, KAZN, F2RL1, CA6, EPX, SCNN1G, SLC2A13, MYOF, SLCO2B1, EPGN, CHRNB4, GTF3C1, CFAP45, BOLL, PRG2, POU3F3, PPP1R9A, IGLL1, S100A2, MAPK3, TRMT112, SMIM19, ZNF324B, SPATA32,
CNGA4, ASCL3, PRSS53, GALNT5, VCX3B, PGBDF, FOXS1, SLC25A46, SULT1C2, TACO1, SVIP, CD22, PDZRN4, NPC1, SLC22A7, DYSF, TEX264, KLF2, GSTP1, MLIP, FSTL3, SERPINB7, NTF4, SPDYE2B, CFHR5,
S100A1, ANXA10, MYH3, FPR2, CLEC5A, AQP7, OR2F1, AGTR1, PERP, TAGLN, OR6B1, PNPLA4, FBXO48, GPR162, SLC25A41, PAGE2B, TRMT10B, SPMIP6, ATAD5, ZNF493, SDSL, TSPAN11, NLRP10, HAS1, NCCRP1,
CHRNB3, SIGLEC15, PDF, TUBB1, NPIPA8, SC5D, SYT15, TMEM176B, KCND3, REN, FBLN7, TECRL, PTAR1, TNFSF13, INSYN1, PCDHGA3, RASL11A, CD300LG, HMGCLL1, MFGE8, SKIL, C1orf162, ASB7, MTG1, C10orf53,
GOLGA8K, HCRT, EIF1, TRIM7, GPR22, TTC24, MUC5B, KLK14, FLT4, MR1, RIPK4, MAML3, ZC3H12D, EZHIP, ERICH2, CCDC83, NUP50, PRICKLE4, LGI1, KCNJ10, PRKAA2, MAMDC4, GBE1, NXPH3, NXNL1,
PDE7B, CDHR4, RLBP1, ETNPPL, PLCD4, COL6A1, POTEF, ZNF98, CELF3, S100P, FGL2, ETV2, TMPRSS11A, CLCNKA, YY2, RASSF6, LRP3, CLEC4E, ABCG2, TMEM213, PRG4, MYG1, STEAP1, RAB3C, PRRT1B,
TRPV6, TTC9B, NDFIP1, NIPSNAP2, CHAF1A, CDKN2A, CKMT2, DCAF7, HLA-DQA1, CAPN9, RNF113B, CIZ1, CLDN9, CLDN3, APOC4, ATP8B4, CYP2E1, KCNA5, ZNF627, RNF227, SULF1, SF3B3, RECQL5, CAGE1, CRCP,
BATF3, SLC36A3, ANKRD53, SCART1, ADAMTSL2, DRC5, C11orf16, TMOD4, PIAS4, PTPN5, ZNF37A, PYY, ADAM22, ABRA, SMPD1, UBE2E3, LILRB3, CRHR1, SVEP1, NUTM2A, OTUD6A, PRODH2, FAM163A, ACTL10, TMPRSS7,
TSPAN19, MRFAP1, RNF212, TSPAN32, ENTPD6, TXLNB, SFXN3, PCCB

Silenced gene: RAB14
